# Dinaciclib_A-172

Organism: Homo sapiens
Source: Harmonizome dataset Tahoe Therapeutics Tahoe 100M Perturbation Atlas
Set type: drug perturbation
Association: gene-drug perturbation associations by differential expression of gene following drug perturbation
Measurement: gene expression by RNA-seq

Dinaciclib perturbation in A-172 cell line (Tahoe Therapeutics)

Increased expression (100):
SPARC POTEF NUCKS1 HSP90AA1 EEF2 HSP90AB1 TPM4 RPS6 HNRNPA2B1 SCD PABPC1 COL1A2 CLU PKM ZC3H3 RPLP1 YBX1 MSN FOSL1 RPS3 MT2A NAMPT RPS19 IER3 FLNA
RPS12 COL3A1 COL6A1 RPL31 PTMA ITGB1 NEFL CACNG2 HNRNPC SEMA3C TIMP2 IER2 RPS17 HNRNPA1 GNAS RPL36 RPS20 RPS8 H2AZ2 PEA15 RPL19 FTL TPM3 YWHAB NPM1
HDGF RPS25 SERF2 RPL23 SFTPA2 SET RPS4X RPL35A ZMAT3 HSP90B1 TOP2A ANXA1 CALU TEX14 RPS23 RPS2 TPT1 RPL5 RPL11 PPP1R15A B2M SREK1 RPL35 RPL8 PDIA3
RPS11 RPS27A CXCL8 UQCRB CALD1 RPLP2 ANP32B MDM2 PCYOX1 DPYSL3 RPS16 RPL7 MYH9 PSMD2 RPL37A RPL17-C18orf32 EIF4G2 PNN PCBP2 RPL34 TCP1 EPB41L2 TPX2 CRTAP ACTN4

Decreased expression (100):
DCBLD2 LOX TRIO IGFBP3 NAV1 AKAP12 HSPA5 VIM THBS2 ADAMTS6 PODXL ABCA1 FBXL7 MEIS2 KCNMA1 ZBTB20 KCNQ5 STAT1 LOXL2 AHNAK SLC39A11 AUTS2 GLIS3 MX2 AKT3
RIGI TFPI COL5A1 CACNA2D3 CDH13 SEMA5A SERPINE1 ZC3HAV1 OGA SAMD9 PRELID2 SPTBN1 NHS FNDC3B RSAD2 LDHA CD44 RNF213 DST RAI14 IFIT3 SP100 DLG1 USP34 VEGFC
SMYD3 FBN1 PRSS23 GOLGB1 NAV2 GPC6 MAP4 ANXA2 LHFPL2 NF1 COL5A2 PARP14 EHBP1 MAP1B SBF2 RPS6KC1 MYOF COL8A1 SLC5A3 JMJD1C EGFR ABL2 VCL AGAP1 ZEB1
RUNX1 EFNA5 RABGEF1 CSTB NDRG1 CEP350 IQGAP1 CRIM1 SEC31A TANC2 JAZF1 CDK13 COPA PARD3 HERC4 RABGAP1L KLF7 HIVEP3 HIP1 FRMD4A MBD5 CUX1 IFI16 EIF2AK2 BRWD1
